Organism: Homo sapiens
Source: Enrichr library MCF7 Perturbations from GEO
Set type: genes differentially expressed in MCF7 cells after a perturbation
Resource: http://www.ncbi.nlm.nih.gov/geo/

Up-regulated or higher (178):
ACP5, ACTA2, ADAMTS9, ALDH2, ALDH3A1, ANK1, ANKRD35, APOBEC3H, AQP3, ASPA, ASPG, ASTN2, BLNK, BRS3, BTG2, CACNA2D4, CATSPERQ, CCNG1, CDH16, CDIP1, CDKN1A, CEACAM19, CELA3B, CGB3, CHRNA3,
CIDEA, CLCA2, COL2A1, CRLF2, CROT, CST6, DGKA, DKK1, DNAI3, DNAJB5, DPYSL4, DQX1, DRAXIN, EFCAB10, EI24, EID2B, EPS8L2, FAM187A, FAM25A, FAS, FAXDC2, FDCSP, FDXR, FETUB, FGF18,
FHL2, FOSL1, FRMPD2, GAMT, GLS2, GPR87, GRIN2C, HES2, HHAT, HSD17B7, HSD17B7P2, HSPA4L, HSPB8, HTRA4, IKBIP, INPP5D, INSYN2A, ISYNA1, KANK3, KCNJ13, KCNN4, KCTD11, KRT15, LCAT, LCE1E,
LCE1F, LCE2A, LCE3B, LDLRAD1, LOC100128361, LOC100507487, LOC286254, LOC440792, LOC727916, LRP1, LY6D, MCC, MDM2, MERTK, MIMS2, MIR22HG, MPPED1, MVP, MYO1A, NACAD, NACC2, NDRG4, NPY1R, NPY5R, NTF4,
NTN4, OR11A1, OR2H2, P3H2, PALM3, PAPSS2, PCAT6, PDE4C, PIK3IP1, PIK3R3, PLAU, PLK3, PMEL, PNPLA3, PPY, PROCR, PRODH, PROM2, PRSS30P, PSTPIP2, PURPL, PVALB, RALGDS, RASAL1, RASGRP1,
RIBC1, RIN1, RNF157-AS1, RPS27L, RRAD, RRM2B, RTL5, RTN1, SERPINB5, SERPINF1, SESN1, SESN3, SHC4, SLC12A4, SLC26A2, SLC52A1, SLC6A14, SLC6A19, SLC7A8, SMARCA1, SMIM10L2A, SMIM10L2B, SPATA18, SSR4P1, STEAP3,
SYNPO2L, TAP1, THRSP, TIGAR, TMEM40, TNFRSF10C, TNFRSF14, TNFSF10, TNNI2, TP53I3, TP53INP1, TP53INP2, TP53TG1, TSPYL2, TYMSOS, UNC5B-AS1, USP35, VWCE, WIPI1, XG, ZMAT3, ZNF219, ZNF385A, ZNF469, ZNF473CR,
ZNF488, ZNF490, ZNF540

Down-regulated or lower (422):
AARS1, ACACB, ADM2, ADRA1B, AKR1B1, ALDH1L2, ANLN, APOLD1, ARHGAP11A, ARK2C, ASF1B, ASNS, ASPM, ATAD2, ATAD5, AUNIP, AURKA, AURKB, BEST1, BIRC5, BLM, BMP6, BORA, BRCA1, BRIP1,
BUB1, BUB1B, C17orf78, C18orf54, C1QTNF2, C2CD4C, C4orf36, C4orf46, C5, C5orf34, C9orf40, CAMP, CARD18, CBS, CCDC15, CCDC150, CCNA2, CCNB1, CCNB3, CCNE2, CCNF, CDC20, CDC25A, CDC25C, CDC45,
CDC6, CDC7, CDCA2, CDCA3, CDCA4, CDCA5, CDCA7, CDCA7L, CDCA8, CDK1, CDKN3, CDT1, CEBPG, CENPA, CENPE, CENPF, CENPI, CENPL, CENPM, CENPN, CENPO, CENPU, CEP128, CEP152, CEP55,
CEP57L1, CEP72, CEP78, CHAC1, CHAF1A, CHAF1B, CHEK1, CIT, CKAP2L, CKLF-CMTM1, CKS1B, CLGN, CLSPN, CNTRL, COLGALT2, CPAP, CRYBA2, CSRP2, CTNNAL1, DAND5, DBF4, DCLRE1A, DCLRE1B, DDIAS, DDIT3,
DEPDC1, DEPDC1B, DEPDC4, DIAPH3, DLEU2, DLGAP5, DLL1, DMBX1, DMC1, DMP1, DNA2, DONSON, DPYSL2, DSCC1, DSN1, DTL, E2F1, E2F8, EFHD1, EIF4EBP1, EME1, ERCC6L, ERV9-1, ESCO2, ESPL1,
ETFBKMT, ETV5, EXO1, F7, FAAP24, FAM111B, FAM161A, FAM167A, FAM218A, FAM225A, FAM225B, FAM24B, FANCB, FANCC, FANCD2, FANCE, FANCI, FBXO5, FEN1, FHOD3, FIGNL1, FLT3, FOXM1, FPR3, FSIP1,
FUT3, GARS1, GAS2L3, GASK1A, GFI1, GFRAL, GINS2, GINS3, GPAT3, GPR19, GPT2, GPX8, GTSE1, GUSBP5, H1-0, H1-10, H1-3, H1-5, H2AC1, H3C11, H3C12, H3C13, H3C15, H3C2, H4C13,
H4C2, H4C3, H4C4, H4C5, HASPIN, HAUS8, HCG9, HIRIP3, HJURP, HMGB2, HMMR, HOXC11, HOXC8, HROB, HSF2BP, IFRD1, IGFLR1, INHBE, IRAG2, JADE1, JDP2, KBTBD11, KCNS3, KCTD15, KDM4D,
KIF11, KIF14, KIF15, KIF18A, KIF18B, KIF20A, KIF20B, KIF22, KIF23, KIF24, KIF26A, KIF2C, KIF4A, KIFC1, KLF11, KLHDC7B, KNL1, KNSTRN, KNTC1, KRT7, LCN2, LHX2, LIN54, LINC00052, LINC00471,
LMNB1, LOC100133920, LOC100506253, LOC101927305, LOC101927746, LOC283454, LOC399815, LOC643441, LOXL3, LRP4, LRR1, LRRC75A, LZTS1, MAD2L1, MAP1B, MAP4K1, MARS1, MASTL, MCM10, MCM2, MCM3, MCM4, MCM5, MCM7, MED18,
MELK, MELTF-AS1, MFAP4, MIR924HG, MIS18A, MKI67, MMS22L, MND1, MNS1, MT1A, MT1B, MT1F, MT1G, MT1H, MT1L, MT1M, MT1X, MT2A, MTFR2, MTHFD1L, MYBL2, MYLK, NCAPD3, NCAPG, NCAPG2,
NCAPH, NCOA7, NDC80, NDUFA6-DT, NEK2, NIBAN1, NLRP11, NMRAL2P, NMU, NPTX1, NRGN, NUF2, NUSAP1, OIP5, ORC1, ORC6, OSBPL6, PAQR4, PBK, PCK2, PCOLCE2, PCP4L1, PDE8B, PEG10, PHF19,
PHGDH, PIF1, PIMREG, PKMYT1, PLAC1, PLK1, PLK4, POC1A, POLD3, POLE2, POLQ, PPM1E, PRC1, PRICKLE1, PRIM1, PROSER2, PSAT1, PSMC3IP, PTGER2, PTTG1, PTTG2, RACGAP1, RACGAP1P1, RAD51, RAD51AP1,
RAD54B, RAD54L, RDH12, RDM1, RFC2, RFC3, RFC4, RFLNB, RGCC, RGS2, RHBDL3, RHEBL1, RIBC2, RMI1, RNASEH2A, RNF125, RNF183, RNF217, RPRML, RRM2, RSPH14, RTKN2, RUMY4, SACK1D, SAPCD1,
SASS6, SFR1, SGO1, SGO2, SHCBP1, SKA1, SKA3, SLC16A1, SLC1A4, SLC25A19, SLC43A1, SLC6A9, SLC7A1, SLC7A11, SLC9C2, SLCO2A1, SMC2, SNHG10, SNHG20, SPAG5, SPC24, SPC25, SPDL1, ST18, STIL,
STMND1, SUV39H1, SV2B, SYCE2, TACC3, TAF4B, TAF5, TCF19, TCHH, TEAD4, TEDC2, TICRR, TK1, TM4SF4, TMEM161B-DT, TMEM182, TMEM38B, TNFAIP2, TOP2A, TP63, TPX2, TRAIP, TRIL, TRIP13, TRMU,
TROAP, TSEN15, TSPOAP1-AS1, TTK, TUBE1, UBE2T, UCHL1, UPP1, USP1, VLDLR-AS1, VTCN1, WDR62, WDR76, XPOT, XRCC2, YARS1, ZBED3, ZGRF1, ZMAT4, ZNF876P, ZSCAN12, ZWINT

Gene list: Nutlin-3a GSE50650 mcf7:357
Study: GSE50650
